ZNF658
Homo sapiens, CM4AI KOLF21J CRISPRi Gene Perturbation Atlas, Harmonizome

Up-regulated genes (182):
TMEM191B, CYP4A22, CLDN2, LRRC10B, MRPL42, CARF, MYF6, SPINT3, PDHB, TMEM275, OR4E2, PLEKHA2, OR7A17, DOK5, OR2J3, DEFB107B, TBC1D3I, DRD4, USP49, GNAT1, ACCSL, ELL3, ATXN1L, ZNF534, STRA8,
SPMAP2, RNF19B, MISFA, NFKBIB, SLX1A, CALCR, GNGT2, DES, TGIF1, ARPC4, AGBL4, HMGCR, PRM2, TEX13C, NOG, CCR4, AKR1B10, APOD, CLEC12A, POF1B, SHC4, WNT11, SP100, RBM38, ALDH3B1,
HHIPL2, H2BC12L, IL6, FAM24B, LRRFIP1, PGBDF, RERE, KCNC1, SLC22A16, KIAA1210, CSRP3, WNT1, C1QTNF8, DMRTC2, INPP5F, FAM110B, ROPN1L, TRMT61A, POU2AF1, KRT15, SGCA, NPIPA3, PNLDC1, GNG13, ANGPTL6,
PCDHGA12, GIGYF1, PCDHA3, OR1L6, NUTM2A, CTSS, FOXO3, OSR2, MAGEB3, IHO1, WFDC6, TGM7, CDH17, NEURL3, HSPB9, SCO1, GRIA2, PKD2L1, PRRT4, TXNDC8, CIMAP1B, DERPC, PTH1R, RCVRN, MISP,
CCN6, SLC36A3, PLA2G4E, TLR8, PTP4A1, ADGRF1, CYB5A, SRPK3, TTC9B, SLC32A1, C16orf78, PLGLB2, CATIP, NXPH3, LDLR, UBE2NL, IL10RA, SLC5A7, MRLN, ALOX5AP, SPMIP7, NECTIN4, ABCG5, GPR85, PGPEP1L,
SMOX, TCP11X2, KLF13, TCF21, GJD2, RC3H1, UMODL1, IVD, SH3TC1, SETSIP, PCDH8, GPR162, LHX2, CCL1, BPNT1, MCHR2, MPIG6B, DAPP1, PCDHA2, ASGR2, LRRC74A, CLPSL2, TIPE2, FBXW12, XKR8,
FAM229B, OR5V1, TET3, RIN3, MUC22, GSTT2, SAA4, SOX18, GOLGA8R, SIM1, NMBR, LORICRIN, PPEF1, NRN1, CXorf58, SRL, CPA2, MKRN3, OR13A1, YIPF7, SPRR1B, CYP7A1, CMTM5, SULT1A2, SLX4IP,
PLA2G1B, TRRAP, GPR17, TTC12, ASB12, ALOX12B, MSMP
